Organism: Homo sapiens
Source: Enrichr library LINCS L1000 Chem Pert
Set type: genes differentially expressed after treatment with a drug or compound
Resource: https://clue.io/

Up-regulated or higher (129):
GADD45B LDOC1 GAS6 ASAH1 IL6R MAP2K5 SAT1 TPP1 CTSK SPINT2 CD7 OPTN VAT1 VDAC1 EIF2S3 CREBL2 LGALS8 KDM6B SLC25A6 THBS3 WDR45 ABLIM1 EIF4B H2AC6 RELB
CDKN1C OSBPL1A NT5E BEX3 ALDH5A1 SOX4 SPATA20 SERPINE1 PNRC1 SULT1C2 RAB9A SNHG32 RSRP1 AHNAK2 CCNG2 HEBP1 FLRT2 DOCK9 RPL31 PHYH NPEPL1 CCPG1 SFXN3 POLR1D PGLS
NR4A2 IRS2 GSN SLC35D2 YPEL5 LGALS3 ANKRD36B ORAI3 BIK MTMR11 PKD1P1 TNS3 MNT MINDY1 DUSP4 EGR3 SAMD4A NR4A3 AMDHD2 CAMLG GATAD1 PDGFC SLC16A6 MAF PIK3IP1
LTA4H TNFAIP2 KLHL24 DNAJC12 RGS10 RASSF2 IGBP1 KYNU SPAG9 CAMK2N1 PDCD4 ATP9A NPIPA1 ABCA1 BNIP3L CAST SMYD2 GOLGA8B FOSB EIF3E CCNB1IP1 ANXA4 NPC1 CSNK2A2 SMAD3
AMIGO2 HSD17B11 MAFF ZNF277 GPX4 LETMD1 ABCG1 FAM50A GPR137B KLF6 TRAPPC6A MYOF CIRBP STX1A VPS13C IMPDH2 NOP53 TSC22D3 EPAS1 MXI1 GOLGA8H QPCT UBL3 MME MAST4
FOLR1 MET PTGES SPATA7

Down-regulated or lower (207):
ANP32E, APOBEC3B, ASF1B, ASPM, ATAD2, AURKA, AURKB, BCHE, BIRC5, BLM, BRCA1, BUB1, BUB1B, C4BPA, CA2, CALR, CCNA2, CCNB2, CDC20, CDC25A, CDC45, CDC6, CDC7, CDCA3, CDCA8,
CDK1, CDK2, CDKN3, CEACAM1, CENPA, CENPE, CENPN, CENPU, CEP55, CHAF1A, CHEK1, CHEK2, CIT, CKS1B, CNN3, COL3A1, CP, CSRP2, CXCL14, DBF4, DEPDC1, DHCR24, DHFR, DLGAP5, DNA2,
DSCC1, DTL, DUT, E2F8, ECT2, EFHD1, EIF4EBP1, ESPL1, EXO1, FABP5, FANCG, FANCI, FBXO5, FEN1, FIRRM, FKBP11, FOXM1, GCLM, GGH, GINS1, GINS2, GINS3, GINS4, GOLT1B, GPR88,
GTSE1, H2AX, HAT1, HJURP, HMGB2, HMGCS1, HMMR, IGFBP5, IGHM, IGKC, IGL, IL1R2, KIF11, KIF14, KIF15, KIF18B, KIF20A, KIF23, KIF4A, KNTC1, KRT14, KRT4, KRT5, KRT6B, LBR,
LMNB1, LRRC59, LSM3, LTF, LUM, MAD2L1, MCAM, MCM10, MCM2, MCM3, MCM4, MCM5, MCM6, MCM7, MELK, MICB, MKI67, MYBL1, MYBL2, MYCBP, NCAPG, NCAPG2, NCAPH, NDC1, NDC80,
NEIL3, NEK2, NES, NUDT1, NUSAP1, OIP5, ORC6, PBK, PCLAF, PDIA3, PDIA4, PEG10, PHGDH, PIMREG, PLK1, PLK4, POLA2, POLE2, POLQ, POLR3K, PRC1, PRIM1, PRIM2, PROM1, PRPS1,
PSAT1, PYCR1, RACGAP1, RAD51, RAD51AP1, RAD51C, RAD54B, RAD54L, RFC2, RFC3, RFC4, RFC5, RNASEH2A, RPA3, RRM1, RRM2, S100A9, SAP30, SDF2L1, SEC24D, SERPINA3, SHCBP1, SKP2, SLC2A10, SMC2,
SMC4, SNRNP25, SNRPA1, SPAG5, SPC25, SPDL1, STIL, STRA13, SUV39H1, TACC3, TF, TIMELESS, TIPIN, TK1, TMEM45A, TMPO, TOP2A, TPX2, TRIP13, TSPAN13, TTK, TUBG1, TYMS, UBE2C, UCHL5,
USP1, VRK1, VTCN1, WDHD1, XBP1, YKT6, ZWINT

Gene set: LJP005 A549 24H-NVP-BEZ235-0.37
